# Argyrin A 24978550 human GSE8565 sample 3054

Organism: Homo sapiens
Source: Enrichr library Drug Perturbations from GEO
Set type: genes differentially expressed after treatment with a drug or compound
Resource: http://www.ncbi.nlm.nih.gov/geo/

Up-regulated or higher (259):
RPL13AP6, EIF1, NOA1, GID8, KDM5B, EIF4A2, GARS1, PLK2, NEU1, NCOA3, OSTC, YWHAZ, SSR2, RPL26, CCNI, SERPINA3, RACK1, MIR1244-3, NMD3, SLC25A6, RAB1A, ABCA12, EEF2, MT-CO1, RPS6,
UBC, TRAM1, SNHG32, DDIT4, MT-ND3, INSIG1, RAB6C, EIF2A, OXA1L, IFITM3, RTN3, SLC25A3, EEIG2, SEC11A, FTH1P5, PFDN5, TRIM37, PPIB, LAPTM4A, BEX2, KYNU, RPL29, TM9SF2, KIAA1191, ADIPOR1,
MT-ATP6, NOB1, SAT1, DYNC1I2, RPS9, METRNL, FTH1, MT-ND2, RPL17, HILPDA, SNHG1, CA2, EIF2S3, CETN2, RPL23A, HSPA1B, ATP5MC2, ZFAND1, PDIA6, MT-CO2, H2BC5, MGST1, ESRP1, CAMLG, H2BC12L,
SCD, FUCA2, SNHG8, ATRAID, GPNMB, TMED2, CDIPT, EIF3H, RPS11, NCOA4, CBX4, LOC100505937, CD24, TMEM14C, HSPA1A, PCBP1, RPL23, PPM1D, MSMO1, RABAC1, NME4, CREG1, MT-ND4, RPL15, MAP1LC3B,
LTA4H, H2BC21, GPX4, NONO, SDCBP, RPL18AP3, SH3BGRL, DSP, SHMT2, GABARAP, H2BC12, GPR160, LGALS1, CLIC1, FBP1, AKR1C1, AARS1, NOP53, EIF3CL, PPP1R15B, APEX1, PSAP, SOX4, SNHG29, HSPB1,
ATP6V1F, CERS2, CAPNS1, CCNB1IP1, EIF3E, CDH1, H2AC19, RPL36A, PPP1CC, SERINC1, ERP29, ME1, CEBPB, HMOX1, LTAP1, IDH1, GABARAPL2, CBX1, MB, S100P, ASS1, RPL35A, ST13, BNIP3, CD55,
ATF4, TCEAL1, SARS1, TAF7, SEPHS2, S100A11, MYO5C, PRDX5, HMGN4, MRPL10, VAT1, ACTR10, DCAF6, ZFAS1, VEGFA, ID2, RSL24D1, TOMM20, ACTG1, COX7A2L, FTL, CCNG1, MTHFD2, C14orf119, SNX3,
BNIP3L, PCK2, GDI2, IARS1, S100A10, DAD1, PRKAR1A, SMIM26, EIF3L, PTTG1IP, RPL12, ITM2B, ZNF217, NUPR1, KLF10, SPCS2P4, P4HB, NPC2, RHOC, CD63, RPL8, ASAH1, GNG5, ECH1, AP3S1,
FDFT1, ISOC1, RPL13A, AMIGO2, MALAT1, CD9, S100A14, EIF2S2, TUBB2B, YPEL5, RAB8A, CANX, B2M, HIF1A, LGALS3, RPS14P3, FAM220A, SSR4, RPLP0P6, TXNIP, HMCN1, ARL8B, MARCKSL1, RPL22L1, TBC1D9,
CLIC3, NACA, IFITM1, RAB25, FZD6, TCEAL4, GAS5, TMBIM6, PLEKHF2, DDOST, TMEM258, IFI30, ASNS, APPBP2, LETMD1, SLC39A6, PHGDH, IRF2BPL, NEAT1, RNASEK, EIF4B, DNAJB1, PSMG2, TMED10, PNRC1,
EPB41L4A-AS1, XPOT, CLDN3, NDUFA1, SULF2, GPI, WARS1, CSTB, POLR1D

Down-regulated or lower (341):
ABCE1, ACTB, ADI1, AKT1, ANP32B, AREG, ARPC3, ASNSD1, ATP5F1A, ATP5F1E, ATP5MC3, ATP5ME, ATP5MG, ATP5MK, ATP5PB, BANF1, BASP1, BCAS2, BEX3, BOLA3, BRI3BP, BRIP1, BZW1, C1QBP, CACYBP,
CBX3, CCND1, CCT2, CCT3, CCT5, CCT7, CCT8, CD81, CDC123, CDC20, CDK2AP1, CEP15, CFL1, CHAC2, CHCHD1, CHCHD2, CHCHD3, CIAO2A, CISD1, COPS9, COX4I1, COX5A, COX6B1, CTSD, CYCS,
DCTPP1, DCXR, DDB1, DDX1, DDX21, DDX39A, DHX15, DHX9, DKC1, DNMT1, DPM1, DUT, DYNC2I2, DYNLL1, EBNA1BP2, ECHS1, EEF1A1, EEF1A1P9, EEF1A2, EEF1B2, EID1, EIF1AX, EIF3B, EIF4A3, EIF4G2,
EIF5B, EIF6, EMG1, ERH, ETFA, FABP5, FAU, FBL, FEN1, FKBP4, FTSJ3, GCSHP5, GGCT, GINS1, GLRX2, GMNN, GSTO1, GTF3A, GTF3C6, GTPBP4, H2AZ1, H3P6, H4C3, HAT1, HENMT1,
HMGB1, HMGB2, HMGN1, HMGN2, HMGN3, HNRNPA2B1, HNRNPA3, HNRNPAB, HNRNPH1, HRAS, HSD17B10, HSP90AA1, HSPA8, HSPD1, HSPE1, HTATSF1, IMP3, IMP4, IPO4, JTB, KARS1, KPNA2, KPNB1, KRT18, KRT19,
KRT8, LAMTOR1, LDHA, LOC729680, LSM5, LYAR, MAD2L1, MCM3, MCM4, MCM6, MCM7, MDH2, MEA1, MEPCE, MEST, MICU2, MMADHC, MRFAP1, MRPL1, MRPL11, MRPL14, MRPL15, MRPL16, MRPL20, MRPL27,
MRPL3, MRPL36, MTCH2, MYBL2, MYL12B, MYL6, NAA50, NDUFA12, NDUFA13, NDUFAB1, NDUFAF4, NDUFB11, NDUFB2, NDUFB9, NDUFC2, NDUFS3, NDUFS5, NDUFS6, NDUFV2, NEDD8, NHP2, NICOL1, NME1, NOC3L, NOL7,
NOLC1, NOP56, NOP58, NPM1, NPY1R, NUCLEOLIN, NUDT15, OAZ1, ODC1, PARK7, PCLAF, PCNA, PEBP1, PFDN4, PGAM1, PHB1, PKIB, PKM, POLE3, POLR2G, POLR2L, POMP, POP7, PPIA, PRC1,
PRDX4, PRELID1, PRMT5, PRSS23, PSMA1, PSMA4, PSMA6, PSMA7, PSMB1, PSMB4, PSMB6, PSMC1, PSMC2, PSMC3, PSMC5, PSMC6, PSMD2, PSMD6, PSME2, PTMA, PTMAP5, PTP4A1, PTP4A2, RAB1B, RAB5IF,
RACGAP1, RAN, RANBP1, RARS1, RBM28, ROMO1, RPA3, RPF2, RPL26L1, RPL27, RPL37A, RPL39, RPL41, RPL5, RPL7L1, RPLP1, RPP40, RPS12, RPS13, RPS18, RPS21, RPS24, RPS25, RPS26, RPS27,
RPS3A, RPSA, RRM1, RRM2, RUVBL2, S100A16, SAC3D1, SAPCD2, SBDS, SEH1L, SERF2, SF3B5, SHLD2, SIAH2, SLBP, SLC19A2, SLC26A2, SLC7A5, SLIRP, SMARCD2, SNRNP25, SNRPA1, SNRPB, SNRPD1, SNRPD3,
SNRPE, SNRPF, SNRPG, SOD1, SRM, SRP19, SRP9, SRSF1, SRSF2, SRSF7, SSB, SSBP1, STARD10, STARD7, STRA13, STUB1, SUMO2, TALDO1, TAX1BP3, TFF1, TFRC, THOC7, TIMM10, TMA7, TMEM14B,
TMSB10, TMSB4X, TMX1, TOMM40, TOMM5, TOMM6, TOMM7, TPI1, TPT1, TRIM28, TRIP13, TRIR, TRMT5, TUBA1B, TUBA1C, TUBB, TUBB3, TUBB4B, TUBB6, TUBG1, TXNL4A, TYMS, UBA1, UBA2, UBE2S,
UBL3, UBL5, UFD1, UNG, UQCRC1, UQCRFS1, UQCRQ, USP32P2, VBP1, XRCC6, YBX1, YWHAG, YWHAQ, ZNG1A, ZNG1F, ZWINT

Study: GSE8565
